# A 438079

Organism: Homo sapiens
Source: Harmonizome dataset DeepCoverMOA Drug Mechanisms of Action
Set type: drug perturbation
Association: gene-small molecule associations by differential expression of gene following small molecule perturbation
Measurement: protein expression by mass spectrometry

High expression (99):
DNAH5, TDRD9, KMT2B, TEN1, NR1D2, CCDC73, GALNT13, KSR2, TBC1D14, ATG2B, ZCCHC10, ZNF888, FBXO10, HRH1, FAAH2, NFE2L2, BTBD3, SLC25A39, PBX3, TTLL4, ACTBL2, DEPDC5, HSPA1L, ZMYND19, N4BP3,
MARCHF7, PHETA1, KIAA1586, METTL6, CHRD, ZNF76, CCDC18, HEXD, DCLRE1B, MYORG, DOP1A, ANKS6, GAS2L1, MTRF1, DROSHA, EVL, TTC31, ATXN1L, B4GALT4, TNFAIP1, SYN1, PROSER3, MED10, TRIM11, ATP2C2,
SASH1, FN1, BTG3, SAMD12, OSGIN1, PRSS23, RBSN, PCSK9, CELSR2, TRIM14, SP140, NDUFC2, HERC3, PXMP4, TESK1, ARSB, TET3, PLCD1, SEC61A1, ASB1, SERAC1, PRG4, CARD8, VMA21, E2F8,
RBM42, LSM10, NTSR1, MBOAT2, HYAL2, PRICKLE3, MT-ND5, SAXO6, SLC49A4, SMO, DNAJB2, SLC71A2, MOCS2, ABCC10, LTBP1, PFKFB4, PPP3CC, ALPK1, ALDH3B1, PRKRIP1, ARL4C, NALCN, MANEA, PIP5K1A

Low expression (99):
COL6A6, PER2, SGSH, ZFHX2, APLF, KRT222, TIMM10, PARP16, TAF3, PRXL2A, H3C1, RNASEH1, RMDN2, PLEKHB1, VMA12, ATP9A, MYT1L, MISP3, ITGA7, FKRP, TNNC2, CLIP4, STARD13, COL14A1, NDFIP2,
PGGHG, CEBPB, RAD51B, ZKSCAN2, ATF6B, DNAH9, DMD, CEBPZOS, PIGL, MZT2B, TUB, RNF13, PPCDC, LPIN2, EPDR1, ZNF700, DRC4, CEBPA, OSCP1, DYNLT3, JPT1, CHCHD4, ABHD2, CMC1, CKM,
HSP90AA4P, PIM1, ADIRF, ELF4, MIIP, MCFD2, TRMO, FAM89A, DOCK11, DHRSX, TYMP, NRP1, MT1L, ABLIM2, AKNA, RAB11FIP4, VGF, SGTA, C2orf72, GRTP1, COA5, MLXIPL, M1AP, KLK6, PLEKHN1,
KMT2E, PPIE, CREG1, ST6GALNAC4, WWOX, PEX26, ZNF696, TIPIN, MGA, S100A10, CDON, MT1X, PLPP6, NAV3, CSTF2, B3GNT2, H2AC18, CFAP36, IGFBP2, BFAR, PDE2A, GCH1, CD320, HBA1

Link: https://pubchem.ncbi.nlm.nih.gov/compound/11673921
